CRCGN016_MCF10A.WT.HP_24H:P21
Homo sapiens, Harmonizome dataset Carcinogenome Chemical Perturbation Carcinogenicity Signatures

o,o-dimethyl s-[2-(methylamino)-2-oxoethyl] dithiophosphate 11.23 um perturbation at 24 h in MCF10A.WT.HP (Carcinogenome)

Set type: small molecule perturbation
Association: gene-small molecule perturbation associations by differential expression of gene following small molecule perturbation
Measurement: gene expression by L1000 assay

Increased expression (20):
- AGL (amylo-alpha-1,6-glucosidase and 4-alpha-glucanotransferase)
- VAV3 (vav guanine nucleotide exchange factor 3)
- UBQLN2 (ubiquilin 2)
- TGFBR2 (transforming growth factor beta receptor 2)
- CGRRF1 (cell growth regulator with ring finger domain 1)
- DUSP11 (dual specificity phosphatase 11)
- HLA-DMA (major histocompatibility complex, class II, DM alpha)
- MSRA (methionine sulfoxide reductase A)
- RBKS (ribokinase)
- TNFRSF10D (TNF receptor superfamily member 10d)
- HERPUD1 (homocysteine inducible ER protein with ubiquitin like domain 1)
- DNASE1 (deoxyribonuclease 1)
- ZNF559-ZNF177 (ZNF559-ZNF177 readthrough)
- ACAA1 (acetyl-CoA acyltransferase 1)
- RIPPLY2-CYB5R4 (RIPPLY2-CYB5R4 readthrough)
- LYN (LYN proto-oncogene, Src family tyrosine kinase)
- PLEKHF2 (pleckstrin homology and FYVE domain containing 2)
- RNF139 (ring finger protein 139)
- HSD17B11 (hydroxysteroid 17-beta dehydrogenase 11)
- LRRC40 (leucine rich repeat containing 40)

Decreased expression (23):
- RNF167 (ring finger protein 167)
- HAT1 (histone acetyltransferase 1)
- KRT14 (keratin 14)
- PSMG1 (proteasome assembly chaperone 1)
- DERA (deoxyribose-phosphate aldolase)
- BASP1 (brain abundant membrane attached signal protein 1)
- TRAP1 (TNF receptor associated protein 1)
- CHMP4B (charged multivesicular body protein 4B)
- SCYL3 (SCY1 like pseudokinase 3)
- GDF15 (growth differentiation factor 15)
- HMG20B (high mobility group 20B)
- CANT1 (calcium activated nucleotidase 1)
- TOMM34 (translocase of outer mitochondrial membrane 34)
- OXA1L (OXA1L mitochondrial inner membrane insertase)
- TIMM9 (translocase of inner mitochondrial membrane 9)
- TIMP1 (TIMP metallopeptidase inhibitor 1)
- PSMB5 (proteasome 20S subunit beta 5)
- FOS (Fos proto-oncogene, AP-1 transcription factor subunit)
- NFKBIA (NFKB inhibitor alpha)
- MELK (maternal embryonic leucine zipper kinase)
- KIFAP3 (kinesin associated protein 3)
- TAC4 (tachykinin precursor 4)
- STAP2 (signal transducing adaptor family member 2)
